Set: CPC018 MCF7 6H-altanserin hydrochloride-10.0
Species: Homo sapiens
Database: Enrichr library LINCS L1000 Chem Pert
Set type: genes differentially expressed after treatment with a drug or compound
Resource: https://clue.io/

Up-regulated or higher (46):
ADD3 AGO1 ALDH4A1 AMACR AMZ2 ARHGAP28 BRCA1 CA12 CALM1 CASP10 CBFA2T2 CDC14A CTBP2 CYP1A1 DLEC1 DLGAP1 DNAJC6 DSG2 EGFR FGA FUBP1 GABRP GATA3 GDPD5 GGA2
H2BC8 ISYNA1 KAT7 KHDRBS3 KIF5B LCOR MAU2 NFIL3 NMT1 NOTCH1 NPAS2 OLFML2B OPLAH P2RY2 PPIB PRY PTGDR RBCK1 RFC5 SLC27A3 TIPARP

Down-regulated or lower (53):
ABHD2 EPS8L2 PKLR SERPINB13 RPA1 CST8 PRX HNRNPH2 HMOX1 ATP1B1 AKTIP IGHM PRL BTF3P11 DYNC1LI2 IMPG1 CLN3 RREB1 NALF2 CHAC1 COPS7B PSMB1 COX7C PCLAF ADCY9
CEBPD CD81 ACAA2 ITCH CSNK1A1 PATJ TAPBPL ACO2 GRIN1 HUWE1 BMAL1 TBC1D1 NPEPL1 FSD1 ARHGAP19 ARHGAP33 ANKRD12 EP300 COCH YME1L1 OXCT1 FASTKD5 REEP4 MYO1F SOX11
ESM1 MPZL1 MLEC
